# PRKX knockdown 96h PC3

Organism: Homo sapiens
Source: Enrichr library L1000 Kinase and GPCR Perturbations
Set type: genes differentially expressed after knockdown, knockout, mutation or overexpression of the named gene
Resource: https://clue.io/

Up-regulated or higher (300):
AANAT, AARS1, ABL1, ACAP1, ADAM22, ADCY9, AFF3, AGFG1, AICDA, ALDH1B1, ALX4, AMBRA1, ANKS1B, ANO1, APIP, APOL3, ARHGAP44, ARHGEF12, ARHGEF15, ASCL1, ASMTL-AS1, ASTN1, ATG4B, ATXN7, AVIL,
AVPR1A, AVPR2, AXIN1, B3GALT1, B4GALNT1, BBX, BCAS4, BCKDK, BFSP2, BLCAP, BMP10, BPI, BTBD8, BZW2, CACNA1G, CACNG1, CAMKK2, CAMKV, CASP10, CBLIF, CCDC9, CCN5, CCN6, CD93, CDIP1,
CDX2, CEACAM3, CELF3, CEMP1, CHST3, CLEC2B, CMKLR1, CNOT8, COL8A1, COQ8B, CORO1A, COX6A2, CROCCP3, CTNNA1, CUEDC2, CXCL2, CYP2C9, CYREN, CYRIB, CYTH2, DCLRE1B, DDO, DDX27, DDX56, DECR2,
DENND2D, DLGAP1, DMWD, DOCK6, DOK1, DOP1B, DRD1, EBI3, ECH1, EDA, EEA1, EFNA5, ELSPBP1, ENTPD2, FBP2, FBXW4P1, FDXR, FKRP, FMNL1, FOXC2, FOXJ1, FTL, GAB1, GAST, GDPD2,
GH1, GJB1, GLG1, GNAT3, GNPDA1, GPR176, GRIA3, GRM1, GRM8, GSDMB, H2AC4, H2BC7, H3C8, HCG9, HDAC7, HEXA, HNRNPA0, HOXA4, HOXA5, HS1BP3, HSPB1, HTR4, IFT122, IGFBP2, IGFBP7,
IGKC, IL17RB, IL1RAP, IL9R, ILF3, INHBE, INTS1, IST1, ITPKC, JPH2, KCND1, KCNMB3, KIF25, KIF5A, KLK13, LAMTOR2, LIAS, LMO4, LOC100130741, LOC157562, LRP2BP, LRRC14, LRRC2, LZTS1, MAD1L1,
MAGEC3, MAN1B1, MAPK7, MAPK9, MAPKAPK5, MASP1, MATR3, MEGF8, MEOX2, MGA, MGAT1, MGAT3, MKRN7P, MMS19, MSRB2, MTMR10, MYO19, MYO1F, MYOD1, MYOT, MYT1, N4BP1, NCF4, NCK1, NCSTN,
NES, NEUROD2, NFATC3, NFE2, NFKB2, NFRKB, NHERF4, NOC3L, NOL7, NPAP1, NUDCD3, OBSCN, OMP, OR11A1, OR1G1, OR2F2, OR3A1, OR3A3, OR7C1, OTOF, P2RX6, P2RY4, PADI1, PAK4, PAX4,
PDE1C, PDGFB, PDZD2, PEX16, PFKFB2, PHLDA3, PISD, PITPNM1, PLAC4, PLPPR3, POFUT2, POLL, PPIP5K1, PPM1G, PPP1R37, PRAMEF10, PRSS50, PSMD5, RAB28, RAC1, RACK1, RADX, RAMP1, RANBP10, RAPGEF4,
REEP2, RFX1, RFX2, RIPK4, S100PBP, SAMD14, SAMD4B, SDF2, SERINC3, SERPINB13, SERPINE1, SHFL, SIGLEC8, SIX2, SLC1A7, SLC28A1, SLC9A3, SMAD6, SMARCA1, SMARCC2, SMIM2, SNX1, SOCS3, SOX4, SPINT3,
SSBP2, STAP2, SUPT7L, TAAR3P, TAF1B, TAF6, TAFAZZIN, TBC1D31, TBX4, TBX6, TCAF1, TDRKH, TECTA, THOC1, TLL2, TMBIM1, TMEM161A, TMEM187, TMEM8B, TMSB10, TNNT3, TNR, TP53I11, TPM3, TPST1,
TRAF2, TRAPPC6A, TRAPPC9, TRIP10, TRPC1, TRPC2, TSC1, TTC38, TUBB7P, UNC5B, USP49, UTP25, VAV3, VCAM1, VIL1, WLS, YBX3, ZBTB7A, ZFP36, ZNF155, ZNF274, ZNF589, ZNF667, ZNF668, ZNF79

Down-regulated or lower (300):
AACS, ACAA1, ACSBG1, ADAMTS20, ADAMTS8, ADGB, ADRA1A, ADRA1D, AFDN, AGBL3, AKAP6, ALG12, ANXA2P3, ANXA3, APBB1, APPL1, ARL1, ASCC3, ATF7, ATG3, ATP2B4, BAD, BCAP29, BCL2L13, BECN1,
BIRC5, BLVRA, BOK, BPY2, BRCA1, C16orf95, C1orf21, C1QL1, C9orf78, CA5BP1, CABP1, CACNB2, CADM4, CALU, CAPN6, CCDC134, CCDC86, CCDC87, CD47, CDC45, CDH18, CDH20, CDR1, CDT1, CEACAM4,
CEP350, CEP63, CEP76, CHFR, CLASP2, CLCC1, CNTN1, COBLL1, CRELD2, CRYBB2P1, CTF1, CTNNA2, CTNS, CYLC2, CYP26B1, CYP4A22, CYP4F11, CYSLTR1, DBT, DCAF1, DDX43, DEPTOR, DES, DGCR2, DICER1,
DMAC2L, DNAJC1, DNAJC3, DZIP3, EDIL3, EGFL7, EIF2B1, EIF3J, EIF4B, ELL, EMC1, ENPP1, EPHA5, EPM2A, EXOSC2, FAM162A, FAM224A, FANCI, FBXO41, FLJ21369, FMO5, FPR3, FSCN2, FUBP1, FXYD3,
GAB2, GABRA6, GART, GFOD2, GIN1, GLB1L, GLOD4, GMCL1, GOLT1B, GP6, GPR107, GPR75, GRIN2D, GSG1, GTF2F2, H1-3, H2BC13, HAUS5, HERC2P3, HIP1R, HLA-DMA, HLA-DMB, HOMER2, HOXB13, HSD17B3,
HTR7P1, HYAL3, IFT57, IGKV1D-8, ILK, IQCK, IQSEC2, ITGAE, IZUMO4, JADE1, JPT2, KCNC4, KCNH2, KCNH6, KCNQ3, KCNV1, KDELR3, KDM4C, KLHL27, KLHL28, KRT10, KRT3, KRT37, KRT84, KRTAP1-3,
KRTAP4-7, LBX1, LDHAL6B, LIG4, LINC00328, LINC00837, LOC100128640, LOC220077, LPAL2, LRRC1, LSG1, LYN, LYRM1, MAGEB3, MAN1A2, MAPK8, MED14, MGC13053, MORC3, MOSPD3, MRPS35, MTCL2, MTDH, MTIF2, MYEF2,
MYLK, MYO5A, N4BP2L2, NAA80, NAV2, NCKAP1, NCS1, NRDC, NRTN, NUBP2, NUDT9, OAZ3, ODR4, OPRD1, OR7A10, ORMDL2, PCDHA5, PDE6C, PER2, PGK2, PHC3, PHTF1, PIK3C3, PIN1, PINK1,
PITPNB, PLEKHA8P1, PMCHL1, POLG2, POPDC2, PPP2R3A, PPP2R3C, PPP2R5D, PPWD1, PPY2P, PRC1, PRKCE, PRKX, PTPN1, PTPRA, PTTG2, R3HDM1, RAB4A, RABL3, RAD17, RBMXL2, RCAN3, REV1, RHBDL1, RNF7,
ROPN1B, RPAIN, RPL32, RPP30, RPS20, RSU1, RXYLT1, SAMD4A, SAP18, SCAND2P, SDHB, SERP1, SGF29, SH3BP5, SKIL, SLAMF8, SLC12A1, SLC17A2, SLC18A1, SLC19A1, SLC25A31, SLC35A1, SLC39A9, SLC4A10, SLF2,
SNHG20, SNHG3, SOS2, SOSTDC1, SPATA1, SPCS3, SRSF2, SSR1, ST8SIA4, STAM2, STUB1, SYNM, TACSTD2, TBC1D19, TCEAL1, TCP11, TEX12, TFR2, TGIF2, TIGD6, TIMELESS, TLK1, TM4SF1, TMEM208, TMEM242,
TMPRSS6, TOMM70, TRABD, TRAPPC14, TRMT112, TRPC5, TSC22D2, TSPAN15, UCHL5, UCN, ULK2, VHL, VPS37C, WDTC1, WNT4, WNT8B, XPO6, ZHX3, ZKSCAN1, ZMAT5, ZNF157, ZNF343, ZNF41, ZNF493, ZNF771
